Gene set: CPC016 ASC 24H-pi 828-10.0
Species: Homo sapiens
Database: Enrichr library LINCS L1000 Chem Pert
Set type: genes differentially expressed after treatment with a drug or compound
Resource: https://clue.io/

Up-regulated or higher (73):
ACTL8, ADAM17, AGR2, AHCYL2, AKAP13, AKAP9, AKR1A1, ALDH1L1, ANK1, ARID1A, ARSD, ATP6V0A1, BMP15, BMP7, CASP6, CD40, CEP104, CEP164, CLOCK, COPS7B, COPS8, CTAG2, CTRB2, DECR1, DICER1,
DKK3, DNAAF11, DTNA, ESR1, FOSL2, GAPDH, GJD2, H2BC8, HAVCR1, HESX1, HIC2, ICAM3, ID4, INVS, ISL1, KBTBD2, KLF9, LGALS8, LLPH, MOG, MVB12B, NAP1L1, NFIB, NOX4, NR0B2,
NRSN2, NRTN, NSUN7, OGFOD1, PACC1, PLIN3, PLPBP, PPFIBP2, PPIA, PRKCI, PRNP, PRR14, PSORS1C2, PTMA, SYT11, TAF4, TAF7L, TM4SF1, TM9SF1, ULK2, WDR59, WWC2, XBP1

Down-regulated or lower (57):
CREBBP, C2CD2, AP3S2, CPNE6, BAD, BBX, ASGR2, DYNC2LI1, THAP11, RPP38, MYL9, CCDC25, MNAT1, TIMM17B, RFX5, NALF2, ZNHIT6, EDRF1, NR2F6, SNCA, GYS1, MAP2K7, ELK4, CHIC2, CALR,
AMIGO2, CEACAM5, GRN, ALDH4A1, ADCY2, DSP, AP3D1, CDKN2D, EIF3M, LSR, STAT5B, EPN2, PNLIPRP2, RRP8, APOC4, KLHL21, AIMP2, PRKACA, RBM15B, DNAJC4, ZNHIT2, MAIP1, CHMP6, DFFB, H4C4,
HROB, BCKDK, STIMATE, HSD17B11, ADH5, ZNF79, ATP8B2
